Organism: Homo sapiens
Source: Harmonizome dataset Tahoe Therapeutics Tahoe 100M Perturbation Atlas
Set type: drug perturbation
Association: gene-drug perturbation associations by differential expression of gene following drug perturbation
Measurement: gene expression by RNA-seq

Increased expression (100):
FN1 NDRG1 CD109 ESYT2 AKAP12 DDIT4 NPAS2 CCNL1 PTPRJ TANC2 NRCAM PABPC1 NUP58 P4HA1 MDM2 FKBP5 CSNK1A1 SLC26A2 KMT2C HILPDA ERO1A ADM KMT2E RNF145 PER1
PPFIA4 LMCD1 MACF1 MMAB PTCHD4 HSPA5 EMP1 RALGAPA2 VEGFA RACK1 SSBP2 HELZ VGF PDE10A SEC24A GRIK5 CALD1 EGR1 RPL3 USP53 PPP1R15A EEF2 TFRC IRS2 HYCC1
TPR FOS GDF15 CDC73 CABIN1 SEMA4B MCL1 RBM39 USP37 REV3L NFATC2 WDR43 IGFBP3 IFRD1 KDM3A MIDEAS A2M TNFRSF19 MKLN1 DENND1A MT2A PFKFB4 MKRN1 RLF STXBP1
LRRC23 ARIH1 ANKRD11 HNRNPC STRIP2 EIF4H SYNM PPME1 SCARB1 HNRNPH1 PTTG1IP IGF2 GSN AFDN EZR TBC1D8 COPA FNDC3A RIOK3 OSBPL10 WDFY2 FOSB SYNE2 MAD1L1 BTAF1

Decreased expression (100):
- GAPDH (glyceraldehyde-3-phosphate dehydrogenase)
- VIM (vimentin)
- SERPINE2 (serpin family E member 2)
- HIVEP3 (HIVEP zinc finger 3)
- UBC (ubiquitin C)
- ASPH (aspartate beta-hydroxylase)
- HSP90AB1 (heat shock protein 90 alpha family class B member 1)
- S100A6 (S100 calcium binding protein A6)
- IMMP2L (inner mitochondrial membrane peptidase subunit 2)
- LOC112694756 (uncharaterized LOC112694756)
- ENO1 (enolase 1)
- MAGI2 (membrane associated guanylate kinase, WW and PDZ domain containing 2)
- PDIA4 (protein disulfide isomerase family A member 4)
- DCBLD2 (discoidin, CUB and LCCL domain containing 2)
- ICAM1 (intercellular adhesion molecule 1)
- NAMPT (nicotinamide phosphoribosyltransferase)
- TMSB10 (thymosin beta 10)
- ACTG1 (actin gamma 1)
- AHNAK (AHNAK nucleoprotein)
- PPFIBP1 (PPFIB scaffold protein 1)
- WWTR1 (WW domain containing transcription regulator 1)
- ARL6IP1 (ARL6 interacting reticulophagy regulator 1)
- PKM (pyruvate kinase M1/2)
- IER3 (immediate early response 3)
- FMN1 (formin 1)
- RTN4 (reticulon 4)
- PTMA (prothymosin alpha)
- TNNC1 (troponin C1, slow skeletal and cardiac type)
- HIF1A (hypoxia inducible factor 1 subunit alpha)
- FRMD4A (FERM domain containing 4A)
- GSK3B (glycogen synthase kinase 3 beta)
- PTPN12 (protein tyrosine phosphatase non-receptor type 12)
- COG5 (component of oligomeric golgi complex 5)
- CTNNA1 (catenin alpha 1)
- ITPR2 (inositol 1,4,5-trisphosphate receptor type 2)
- TM4SF1 (transmembrane 4 L six family member 1)
- SDC2 (syndecan 2)
- TOP2A (DNA topoisomerase II alpha)
- GPC6 (glypican 6)
- RPS27A (ribosomal protein S27a)
- SCD (stearoyl-CoA desaturase)
- TAGLN2 (transgelin 2)
- ITGB3 (integrin subunit beta 3)
- PCDH7 (protocadherin 7)
- NAV1 (neuron navigator 1)
- NLGN1 (neuroligin 1)
- HLA-B (major histocompatibility complex, class I, B)
- RHEB (Ras homolog, mTORC1 binding)
- SRPK2 (SRSF protein kinase 2)
- TSC22D1 (TSC22 domain family member 1)
- MDGA2 (MAM domain containing glycosylphosphatidylinositol anchor 2)
- LRMDA (leucine rich melanocyte differentiation associated)
- RPLP1 (ribosomal protein lateral stalk subunit P1)
- NUCKS1 (nuclear casein kinase and cyclin dependent kinase substrate 1)
- HSP90B1 (heat shock protein 90 beta family member 1)
- FMNL2 (formin like 2)
- RPS6KA3 (ribosomal protein S6 kinase A3)
- SPRED1 (sprouty related EVH1 domain containing 1)
- ACTN4 (actinin alpha 4)
- APP (amyloid beta precursor protein)
- ANKRD28 (ankyrin repeat domain 28)
- CPEB2 (cytoplasmic polyadenylation element binding protein 2)
- PITPNC1 (phosphatidylinositol transfer protein cytoplasmic 1)
- CHSY1 (chondroitin sulfate synthase 1)
- MYO10 (myosin X)
- HSP90AA1 (heat shock protein 90 alpha family class A member 1)
- POTEF (POTE ankyrin domain family member F)
- YWHAG (tyrosine 3-monooxygenase/tryptophan 5-monooxygenase activation protein gamma)
- LDHA (lactate dehydrogenase A)
- IFI6 (interferon alpha inducible protein 6)
- PALM2AKAP2 (PALM2 and AKAP2 fusion)
- DUSP6 (dual specificity phosphatase 6)
- ARPC2 (actin related protein 2/3 complex subunit 2)
- INPP5F (inositol polyphosphate-5-phosphatase F)
- SMYD3 (SET and MYND domain containing 3)
- SPRED2 (sprouty related EVH1 domain containing 2)
- BABAM2 (BRISC and BRCA1 A complex member 2)
- ZBTB20 (zinc finger and BTB domain containing 20)
- LGALS1 (galectin 1)
- S100A9 (S100 calcium binding protein A9)
- S100A10 (S100 calcium binding protein A10)
- FNDC3B (fibronectin type III domain containing 3B)
- PCBP2 (poly(rC) binding protein 2)
- FBXL7 (F-box and leucine rich repeat protein 7)
- SLC25A36 (solute carrier family 25 member 36)
- CALU (calumenin)
- AHR (aryl hydrocarbon receptor)
- PHLDA1 (pleckstrin homology like domain family A member 1)
- MTPN (myotrophin)
- RPLP2 (ribosomal protein lateral stalk subunit P2)
- ZYX (zyxin)
- MITF (melanocyte inducing transcription factor)
- ADAM19 (ADAM metallopeptidase domain 19)
- RUNX1 (RUNX family transcription factor 1)
- WDPCP (WD repeat containing planar cell polarity effector)
- EGLN1 (egl-9 family hypoxia inducible factor 1)
- MACROD2 (mono-ADP ribosylhydrolase 2)
- CHST11 (carbohydrate sulfotransferase 11)
- PRELID2 (PRELI domain containing 2)
- ST3GAL6 (ST3 beta-galactoside alpha-2,3-sialyltransferase 6)

Set: Citalopram (hydrobromide)_C32
Citalopram (hydrobromide) perturbation in C32 cell line (Tahoe Therapeutics)
